Compound: bromperidol
Species: Homo sapiens
Database: DSigDB
Evidence: expression signature from Connectivity Map microarrays

Up in MCF7 cells (2):
- DDIT4 (DNA damage inducible transcript 4)
- ATF3 (activating transcription factor 3)
